# LY-288513

Organism: Homo sapiens
Source: Enrichr library LINCS L1000 Chem Pert Consensus Sigs
Set type: genes differentially expressed after treatment with a drug or compound
Resource: https://maayanlab.cloud/sigcom-lincs/#/Download

Up-regulated or higher (246):
ABCA1, ABCC3, ABLIM1, ACKR3, ADA2, ADD3, ADH1B, AEBP1, AHNAK2, AKR1B1, AKR1B10, AKR1C1, AKR1C2, AKR1C3, ALDH1A1, ALDH3A1, ALDH3A2, ALOX5, ALOX5AP, ANOS1, ANP32A, AQP3, ARG1, ARHGEF18, AUTS2,
AXL, B4GALT5, BAD, BAG1, BASP1, BEX3, BPIFA1, BTG2, C3, C7, CA12, CADPS2, CAPN3, CCDC86, CCNF, CD36, CDC20, CDK14, CDK2AP2, CEACAM1, CEACAM5, CEACAM6, CELSR1, CES1, CH25H,
CILP, CKB, CLC, CLEC2B, CLIC5, COL4A5, COL5A1, CP, CPT1A, CRK, CSTA, CTSH, CXCL14, CYP4B1, CYP4F3, DKK1, DLD, EEIG1, EIF4G1, EIF5, ELAVL1, EMX2, EPHX1, EPS8L2, EZR,
FABP1, FABP4, FABP5, FBLN5, FBN2, FGA, FGB, FGFR3, FGG, FLRT2, FMO1, FMO2, FOXA1, FOXO1, G0S2, GASK1B, GLI2, GNAS, GPC3, GPX2, GSTA1, GSTA4, HACD3, HAL, HOPX,
HP, HPGD, HTRA1, ID1, IDH1, IDO1, IFI16, IGFBP4, IL1B, INAVA, IRS2, ITM2A, ITPKB, JADE2, KANK2, KCTD12, KLF5, KRT19, LAMB1, LAMB3, LAMP3, LASP1, LBH, LDB2, LHFPL6,
LMCD1, LMO3, LPP, MAF, MAFB, MALL, MAP2K6, MARCKS, MATN2, MBD2, MBNL2, MKNK2, MMP10, MSRB1, MUC16, MVP, MX2, MYH10, MYH11, MYL9, NAMPT, NAV2, NDNF, NEBL, NOTCH1,
NQO1, NQO2, NR2F6, NRCAM, NREP, NTS, NUAK1, NUPR1, NXN, OLFM1, PARP4, PAX5, PBX1, PEG10, PELI2, PHACTR4, PIK3C2B, PIP4K2B, PLAT, PLCB3, PLCG1, PLK1, PODXL, POP5, PRKCD,
PRKCQ, PRSS21, PRTN3, PTGIS, PTX3, PUF60, PVALB, RARRES2, RBBP4, RBP1, RFC2, RFTN1, RIN2, RPS6KA1, RUNX1T1, S100A2, S100A9, SCG5, SCNN1A, SCNN1B, SEL1L3, SELENBP1, SELENOP, SERPINB5, SERPINE2,
SFTPC, SGCE, SKAP2, SLC39A4, SLC3A2, SLC7A7, SLIT2, SLPI, SMARCA1, SMCO4, SNX7, SORL1, SPINK1, SPRED2, SRPX, STAP1, STARD7, STUB1, STXBP2, SULT1A1, TAGLN, TAX1BP3, TCF4, TCIM, TCN1,
TGM2, THY1, TLR4, TMPRSS4, TNFRSF21, TNFSF10, TNNC1, TNS3, TOP2A, TP53I3, TRIB2, TRIM16, TSPAN8, TUBA4A, TUBB, UBE3B, VAT1, VCAN, YWHAB, ZBTB16, ZC3HAV1

Down-regulated or lower (246):
CMPK1 TBXA2R ITGAV WDR3 CCL2 BBX SCG2 HMOX1 GAD1 COL6A2 GRIA2 SLC27A6 ARAP2 DUSP5 COL11A1 RELN CD44 CHEK1 LRRN3 RAB13 PCP4 MICALL1 CRY1 SNX13 SFXN3
TVP23B XYLT1 AKT3 NT5E PPM1D STAG2 MT1F TSPAN15 LIMA1 LGALS1 QSOX1 CCL8 EYA1 MYCN GRAMD1C ADIRF VCAM1 RRM2 SAMD4A AP3S1 SLC12A2 DUSP3 MAMLD1 REEP5 HERPUD1
SORBS2 CGA ZNF365 TNFRSF12A PROM1 ARMCX1 CAMTA1 GABRP CCNB1IP1 KLK2 LGALS3 MYBL1 CAST KCNJ2 PBK ACSM3 NPTX2 MT1G TYROBP TNFRSF11B SACS PLK2 MAOB MAGI1 FOXC1
FAM171A1 CLDND1 SSR4 KCND3 TIMM9 STXBP3 SCD5 PWP1 FGFR1 COL9A3 PPP2R5E TM9SF3 PHLDA1 LDB3 FSD1 ITGB3 CHI3L1 EVI2A NPY SOX9 HMG20B ABL1 ALOX15B IGF2BP3 SLC5A6
AKAP8 OLFM4 PLA2G7 STC2 EFR3A SMAD3 S100A7 PLOD2 PGAM1 NETO2 CREB5 FGF13 REG3A TMEM267 ZIC1 MTMR6 COL2A1 CYP1B1 NTRK2 SERINC5 TMEM158 ZNF350 HK2 CSPP1 HSPA4L
RAP1GAP2 GNPTAB LOXL2 HMGCS1 CSGALNACT1 SCRG1 MFSD1 APMAP NMI EMP1 NEFH CD9 CDK7 IL13RA1 TENM1 CCDC92 RHOB RPL10 FHL1 MT1E CYP2E1 HSPA8 KRAS HSPA1A ESR1
SMS PAGE4 ADCY1 PPP1R3C ATF3 CCN1 ZNF12 TWF1 PLEKHO1 KLK3 NMT2 SYNM MRPS35 NUP58 DNAJC6 SMURF2 UGT8 CLU CORO1C SRGN CRABP1 IARS2 BBIP1 FZD6 CENPU
SLC16A6 COIL ZNF593 TARP IFIT5 USP7 MMP9 IFT57 DEGS1 ACP5 WDR47 ARHGAP29 ZNF586 AHR ATP2B2 FOSL1 LYZ BLNK SH2B3 NDUFB8 FRMD4B NFIL3 COL15A1 KRT23 HBD
CCP110 MYB GOLGA8H HYOU1 INTS13 DRC9 IL13RA2 ODR4 SCYL3 S100A10 C2CD2 PIEZO1 TMEM35A AMOTL2 HEXB TEX30 TES MAGEB2 HSPA6 TM4SF1 MAPKBP1 ISL1 SAP30 TMPRSS3 EPS8
SERPINA3 BHLHE41 RTN1 EPHA3 ASAP2 CRYBG3 RNF11 KCNAB1 ODC1 SPARCL1 HSP90B1 DHRS2 SCUBE2 KLK6 PSMD10 SFRP1 JMJD1C CTSB TEX10 FOSB GLUD1
